# GSE225901 2 V 3 DEXAMETHASONE HUMAN

Organism: Homo sapiens
Source: Enrichr library RummaGEO DrugPerturbations 2025
Set type: genes differentially expressed after treatment with a drug or compound
Resource: https://rummageo.com/

Up-regulated or higher (1542):
SIPA1L2, ZNF429, ARFGEF1, EPS15, HERC6, CCDC110, AMPH, TTC8, SUSD6, RIN2, FPGT-TNNI3K, CD99L2, UNC93B1, TRAK2, BAG3, KCND3, HLA-F, CNOT12, EHBP1, MYC, CERK, RORA, LMNA, STOM, SPART,
WIPI1, VSTM2L, DYRK4, DDX60, TNFRSF21, BDKRB2, SLC34A2, RNF103, SUCNR1, C19orf33, KCNH8, CCL8, VIPR1, ERMP1, SORL1, ARFGEF3, STXBP5, SIL1, ITGB4, DDIT3, TSPO, ATF6, PARP9, ARHGAP42, HDAC9,
LYN, LCP2, LONRF3, CEP126, ABTB3, TRPM4, RAB31, SAMD11, SLITRK1, SAA2, ENTPD3, PDZK1IP1, FAM171A1, OR52I2, CKAP4, AEN, CREBL2, DOCK4, THNSL1, SYNPO, HFE, EDNRA, NFE2L2, PNPLA2, AKR1B10,
ZNF442, VWC2L, CD53, WSB2, MAP3K8, KCNG1, SARDH, TRDMT1, PHLDA3, ST14, KRT5, SYT7, PMEPA1, MT1F, SBNO2, RGS5, PITPNM3, SLC4A10, KRT222, ANXA5, RAB30, IL6R, ZNF585B, JAK2, HOXB4,
TRIM22, KL, SETD7, PLCH1, FOXC2, LIF, ICAM1, SOX5, MAFK, KRT17, TCP11L2, PPARGC1A, PACSIN1, COPA, NEURL3, RFFL, VOPP1, CTSO, CSF1, VGLL3, HLA-DPA1, GALNT8, SHOC2, ARHGDIB, TMEM163,
OR2I1, STEAP2, LRRC32, IRAK2, LRRTM2, ACBD5, PLPPR4, FABP4, SWT1, TIMP2, SLC30A2, WDFY2, AAK1, ZNF808, TCN1, LMCD1, INSYN2B, ANKH, GIMAP6, LAMA5, KCNA6, MSX2, KLF2, LRFN5, CCDC181,
RIMKLB, CITED4, HES4, LARP4B, TEK, LATS2, FAM90A11, LAD1, ZNF320, STEAP3, TAX1BP1, ZMAT3, SNX13, FAM133A, TAPBPL, PAPSS2, EVPL, YME1L1, MGLL, PRXL2C, SMARCA1, SCFD1, F13A1, MYORG, AHCYL1,
PIM3, SEMA5A, WDR91, GJA3, BANK1, SPSB1, HLA-DRB1, PLAAT4, FAM204A, TMEM231, PKP3, SH3BGRL, CARD16, PCDHGB2, SLC1A1, C2CD4B, THEMIS2, CDR2, PCDHB13, ITM2A, A2M, HNMT, GAD1, DNAH7, HSH2D,
LUM, ZNF844, CD99, NDUFA2, ZNF160, MGMT, CHL1, ERBB4, ZNF677, SLC35F2, MRC1, VAT1L, DDIT4, CDC42EP1, BCAS4, KRT6B, C11orf96, TMEM121, GNG11, NR1H2, COXFA4, HR, PEBP1, IQSEC1, RALYL,
SLC38A10, ZNF365, SGK1, TSPAN31, GOLPH3L, SPTLC3, INTS6L, CCRL2, BIRC3, SLC35F4, FIBIN, LNX1, RAB44, SRGN, SPARCL1, LMNTD1, VWF, ARHGDIG, CIRBP, SS18, TMEM271, NKX2-3, CALD1, UBA7, TMPRSS2,
FGF19, SYNGR4, ICAM2, LRP10, RRAD, VWA8, PCDHB11, PYROXD2, CEACAM6, SEC31A, MGP, DCHS2, NHLRC2, CALCRL, PDLIM3, STING1, GIMAP7, RSU1, ZNF208, USP53, GLT1D1, ANKRD37, SLC22A3, POSTN, FSTL4,
VSTM2A, CPNE3, EDNRB, LRRK2, TBC1D8, HLA-E, SCNN1A, TRPM6, FOLR2, IFIH1, BNIP5, KCNN4, TAF4B, LOC102724023, TREM2, TWIST1, MBNL2, RASSF4, PARVA, TMBIM1, CMTM7, SAMD8, KLHL21, LAMC2, MMRN1,
SLC9B2, CRY2, GYG1, UNC5B, C1QC, EPB41L2, TNFRSF10D, FOXQ1, PJA2, SHC1, MT1M, IL15RA, IFIT3, THRB, PREX1, PITPNC1, CIROZ, IKZF5, TNFSF12, HOMER2, GDI2, FBXO32, KCNK3, TNFRSF10C, PSG4,
PNKD, FOXL1, GUCY1A1, GATA2, LIMCH1, DERL1, MYOM1, ABCA10, CRYL1, PLBD1, TFEB, LYZ, TAPBP, PABPC5, MAP7D3, IDS, HYDIN, RASGRP1, RNLS, SLC46A3, DPYSL3, CDH10, GALNT15, FOXF1, MYCBP2,
PIK3AP1, HBEGF, MAN2C1, SLC25A37, PCDHGA4, TNFAIP2, CDPF1, DCSTAMP, ALDH1A3, RBP1, GRB10, LDHD, CTSE, EVC2, SLC25A34, MT1X, LAMP2, CCDC71L, ZPBP, ARRDC2, CNKSR1, CPQ, TNS2, CFLAR, ZNF728,
GREM2, ARAP2, DDX43, SUN2, SIAE, SDCBP2, DNASE2, CLIP1, QKI, CREB5, SLC24A3, HRNR, PRSS23, BLVRA, IAPP, MIOS, TENM1, NUPR2, ANTXR1, THBD, ETFB, NMD3, ICAM3, SARAF, GOLGA8N,
HSPB3, CREG1, RNF212, FRMD6, IL13RA1, MAN1C1, UGT2B15, ULK4, HSPB1, ASAH1, APOBEC1, SMIM14, GATA6, RORC, FHL2, COPZ2, GRIA3, NR3C2, APOL1, HOPX, TMEM167B, LHFPL2, ITPRIPL2, AMOTL2, FOSL2,
IL32, CYBRD1, SLC25A26, TASOR2, FKBP5, MCF2L2, RBPMS, ZNF493, PTPRM, HLA-DRA, NOTCH2, GDF15, EPB41L4A, RAB43, PWWP2B, CD81, PTK2B, PTGFR, ERG, SLC43A1, TRAM1, AVPR1B, KRT23, PARP14, ZC3H12A,
GPRC5B, SRXN1, SLC16A6, DMGDH, DTX4, ITGAM, MAP2K3, LYPD6B, CCDC186, SEMA3E, TOR1AIP1, ITGA3, FRRS1L, WWTR1, RASSF8, CEBPD, MACC1, HPS1, CD72, ZNF98, PTP4A3, PCDHGA2, CTDSP2, MIPOL1, STK32B,
GAS1, OXR1, GLI3, PDE10A, OSMR, CAPN3, SH2D3A, MLXIP, AHI1, MAP3K5, PIK3C2G, SAMD4A, CCND1, EPC1, PRPF18, CNTN5, OMA1, NAP1L2, PARM1, RAB7B, ZNF888, DTX3L, PLAUR, PSMB9, FRMPD3,
DDO, AKTIP, TK2, USP25, ZNF727, CUEDC1, HAS2, CTSB, RARA, EYA2, ANKRD34C, PCDHB12, AOX1, HTR3A, ABCC9, CYP27A1, ADAR, FAM53B, SELENOM, SERP1, FLNA, NIPAL2, CRTAC1, VDR, TPSAB1,
SERPINB2, APCDD1L, CUBN, HTRA3, RMDN2, IL1RN, SCGB2A1, CLIP4, GCGR, LGALS8, ASPG, BST2, PRICKLE2, MBNL3, RAPGEF2, TNS3, CHST15, EPS8L1, SEC23IP, SLC38A1, CLCN3, GBA3, REST, RBM43, ZNF275,
CNN2, CCDC7, TMEM205, METRNL, DOCK11, SDK1, EDN3, TBC1D23, CCL4, RAB20, MLIP, STAT5B, PCDHB8, SPATA18, BTN3A1, P3H3, ABCA1, NCF2, SNAI2, ECPAS, LY96, LTBP3, TMEM106A, PTGFRN, PCGF5,
FAM107A, BOC, SPATA6L, MKX, ASB13, SLC25A30, EFHD1, KRCC1, INHBA, RDH12, MAP3K1, TRAF3IP2, ATG2B, TTC27, FYCO1, CLN5, FTH1, MEI4, SMARCD3, TINCR, EVC, PSTPIP2, NMT2, CCND3, MACF1,
ANXA2, TBC1D8B, POU2AF2, ZNF83, RHOD, PCK1, CSPG4, MICOS10-NBL1, B3GNT3, ABLIM3, ALDH3B1, HOXA5, FRZB, KLF9, CYBA, ARHGEF7, TSPAN13, FYB1, BHLHE40, NPAS2, SPRY1, NRP1, GPRASP1, PRICKLE1, RTP4,
CASTOR1, PDLIM1, FYB2, CTSL, FHIP1A, TMA16, KIAA1217, RNF180, ISG15, MT2A, TSPAN8, INF2, ACADL, DHX58, THSD4, OSBPL5, RBM24, DEFB1, PLCE1, THBS1, KCNJ8, CNKSR3, FGFBP1, HMOX1, COBL,
KBTBD11, PSD4, RHEX, RASEF, MXRA5, CCDC50, C2CD4A, HSPA6, STAT1, ENPP2, DUSP16, EVI5, STYXL1, ZEB1, SLPI, ZNF665, HOXB3, WDR11, UACA, ETS1, HHATL, ZNF736, CFAP70, IL20RA, CPLX2,
SELENBP1, CFAP43, NAV1, CEBPB, SLC9A9, TMEM236, TRIM38, GADD45B, IFIT5, SLC2A12, CFAP221, VPS13D, THNSL2, KLKB1, CSGALNACT1, CORO2B, MSANTD1, GAS6, AQP12B, ENDOD1, ITGA2, ABCC8, ARSG, COTL1, PARP12,
KDSR, SLC10A6, FSTL5, SCG2, KCNK1, KCTD14, EMP3, STX12, ZNF117, TMEM17, FZD8, SLC30A8, N4BP2L1, NFATC1, EPHA2, PCDHGB1, DNAJC3, SPACA9, PITPNM2, TMEM47, BBX, SLC14A1, KIRREL1, STAT3, SLAMF8,
AIFM2, BTC, ACTN1, MTURN, AGAP1, PDCD1LG2, SIDT1, CH25H, PCDHGA6, MRAP2, SPIRE1, RDH13, PCDHB15, RGCC, BATF, ACADVL, MEDAG, SLC44A4, FSTL3, UNC5CL, EMP1, PTPRQ, RGS9BP, TNFRSF1A, SYT16,
PARP11, LPAR1, BBC3, TTC39C, TRMT9B, ORM2, ZNF415, FJX1, SHTN1, EIF2AK3, PDGFA, TNFRSF10B, ANXA3, EFCC1, NXPH3, ZFP36L1, ADAMTS9, UBD, SQSTM1, MBOAT4, NCOA3, JDP2, ZNF25, RND1, OPRM1,
LGMN, CHCHD7, IFT88, REG3G, TIMP4, C1QTNF4, WDFY4, MAGI2, CACNA1D, ABHD2, DDR2, IFI16, TNS1, REXO2, WASHC2A, RASGEF1A, PRKCE, XDH, SGPP2, ZNF521, SUN1, GABARAPL1, FOXO3, MYO9A, NIT2,
ST6GALNAC6, FAT1, NWD1, BHLHA15, ANKRD42, SYBU, SPHK1, TMEM176B, RASSF3, PXMP2, ZHX2, GJA5, SLC28A1, WDR37, SLC5A1, SCN2A, EFEMP1, SFTPA2, ATP7A, EDEM1, VWDE, SGIP1, TRPV2, EPHA3, ADGRF5,
AKT3, HIBADH, STAM2, SEL1L, PSMB10, TMEM273, GGT5, RAB11FIP2, ITGAV, COX7A1, CARD6, CSTA, DNAAF11, DSTYK, TLR1, BCAR3, B3GNT7, ACHE, CHGB, MRAS, GBP1, JOSD2, MAP3K6, HSF4, ANGPTL1,
SESN1, PCDHB4, ADCYAP1, HNF1B, IL6ST, RGS11, DEPTOR, GJD2, TM4SF18, CERS4, TSPAN6, ROBO4, MXI1, BBIP1, GLT8D2, GLRA1, BCL3, GABRE, KCNAB1, ARHGAP18, ABCC5, RBMS3, CHD9, ALPK3, LIPH,
TLL1, NIBAN2, COG7, CLIC2, ACSL6, GPR158, CMBL, DOCK2, SLCO1C1, SERPINB7, CTSC, VWA2, SPG11, TACC1, TMEM117, KLHDC1, ALDH1L2, WAC, L3MBTL4, CHD6, NMNAT2, DENND4A, STAT6, TTC39B, CATSPERB,
ECSCR, TRPC7, ERCC5, RASD1, NAALADL2, LAMB3, AREG, TIMP1, ETV7, C4orf54, TRIM47, PIK3IP1, ITGB6, FNDC3B, RASGRF1, GPCPD1, TYW3, SLC12A8, IFIT1, PCDHGA3, BCL2L15, ZXDA, CES4A, CYFIP1, CADPS2,
MSN, AKAP12, FKBP1B, FANK1, PDGFB, LCA5, OPRD1, PCDHB10, TM4SF4, HS6ST2, CPT1A, GABPB2, SLC7A5, ZYX, DNAH5, CASP7, ATOH8, UBE2E2, ACKR3, FAHD2B, SAV1, UNC5C, PCDH18, PRR16, CLDN4,
PCDHA4, SP100, MAP3K7CL, ANGPT1, SYTL4, TRIM55, IGFBP6, MAML2, SPEF2, TGIF1, ODAM, TMED7-TICAM2, PDCD4, HEG1, GPX3, KIAA1549L, MYL9, RTN4RL1, PTPRF, SRD5A3, ZNF816, ANKMY2, GM2A, EIF4E3, RIMS1,
TMEM87B, PPP1R21, SERPINF1, PRKN, IGF1R, HSD11B2, ECM1, CTXND1, LOC102724428, PLAG1, GIMAP4, KRT7, RAB6C, AGTR1, REEP5, BCAS3, PCDHB7, GUCY1B1, RABAC1, IGFBP7, UBXN10, TTR, NLGN1, RPH3AL, FAM114A1,
DIXDC1, MOGAT2, ZNF469, PEA15, CD59, PHKA1, ANO1, PCDHA6, RIPK3, DRAM1, PCDHGA5, NFIL3, CLMN, CARD11, PDLIM5, PCDHB16, MSRB2, ZNF12, PCDHB14, IL11, GPC4, PLXNB3, MX1, GDA, SHFL,
VGLL1, NCSTN, CABP7, PHLDA1, ALS2CL, NYAP2, HOXB2, APOH, IER5L, CTSZ, NIM1K, WHRN, CCDC159, INPP5A, DIP2C, ERLEC1, ZNF682, OTUD4, PCDHGC3, SMIM44, MAMDC2, AMOT, KCNIP1, PRDM1, CES1,
MEIS1, ABCA9, PCDHGA7, ADAMTSL2, SYTL3, TMEM61, PLEC, TSPYL2, UFSP2, SPRY2, ALDH1A2, IRF9, RNF217, ZNF737, SFXN4, EFNB2, DOP1B, DSTN, NLRP2, SOS1, TTC17, ADAMTS1, ADGRF1, ETFBKMT, SCN1B,
PALM2AKAP2, GOLGA8T, FGGY, TNNI2, DCAF6, GSTP1, SQOR, MMP7, PCDH7, DPYD, SP140, PSMB8, SLC43A2, CASP1, TNFAIP6, TXNDC5, STK33, ARHGAP21, NEFH, TMED10, CAPN2, KIAA0040, RGN, ANKRD16, KLHL13,
PTX3, PLAU, IQGAP2, GPAT3, JADE1, PHYH, IFITM3, RPS27L, CD274, POU6F2, NSMAF, NBPF19, HGSNAT, IL4R, C5AR1, ZDHHC9, GSAP, KDR, PGR, ZNF626, CD55, ABCC4, TDRD9, TMEM248, CREBRF,
PRDX5, AMY2B, PROS1, RUNX1, CNIH3, SMAD7, DNER, FLNB, CCL26, ERRFI1, GJB2, SNX33, OCRL, UBE2L6, SPESP1, IRAG2, CLIC6, UGDH, WWP1, LTBR, PLAAT3, CD300A, CLDN14, F3, STAT4,
IRAK4, ATP11C, FMOD, PCDHGA9, MFAP3L, STBD1, XKR4, ALCAM, MDFI, ATOSA, FBXW7, CCND2, SOAT1, SPRYD3, ZNF816-ZNF321P, TMEM176A, SOCS2, ABCA6, CXCL6, RRM2B, ACTR10, KCNA5, EIF3A, JAKMIP3, SEMA7A,
FHIP2A, ACOXL, SAMD12, CCL3, ADM, ACAD11, FASN, MUC3B, ZMYND11, PLVAP, CBX7, GRIA2, TMOD1, NEK1, ANXA6, TACC2, SH3RF2, TMEM144, IL17RA, PCDHB6, NBEAL2, PHF11, IRF1, ADRB1, NEBL,
CALHM5, USO1, ZBTB38, NALCN, EVA1A, VPS13C, ZBTB20, DKK1, CRISP3, EHF, STEAP4, SDR16C5, TCAF2, IRAK3, INPP5F, UBE2E1, OTOGL, C8B, NAV2, HEXB, LGALS4, SCG5, ENPEP, ESR1, EEIG1,
TRIP11, PLPPR2, NDNF, JAG1, MYH9, ERAP1, EEPD1, DHRS3, PTPRJ, EDEM3, RNF213, GGT6, ZNF395, RNF19A, ABLIM1, IFI35, HTR1F, POPDC3, PEMT, TRPS1, GRAMD4, NPHP1, ZNF610, SMAD1, GYPC,
TG, SNX29, CEACAM7, NFATC2, ITGA10, ASB4, NSG1, MVP, GOLGA7B, PLAT, CHST4, GULP1, TMEM229B, EPHB6, GASK1B, HSD11B1, RABL3, ASS1, MCHR1, PMP22, S100A8, MINDY3, ELAPOR1, CREM, COXFA4L3,
ARHGEF17, ACP3, CRACR2A, YWHAH, IGF2BP2, ADGRG1, TCF7L2, CHST3, SLC27A6, NACC2, NLRC5, TAS2R45, SLC7A8, RNF150, JAK1, IL17RC, ADGRF4, ZNF57, TNFSF4, ZMAT1, PTGDR, MYO1B, AKAP3, NECTIN2, MSMB,
PTER, PKIG, CIB1, C6orf132, NFIA, SUGCT, DYNC2H1, FGR, SBDS, HAND2, NME5, WNT4, DNAI1, SH3D19, DNAI4, S100B, FKBP11, ZNF541, DNAI7, GLRX3, NHERF2, DMD, TANC2, CPNE8, ZNF217,
RAB18, HSPG2, FXYD5, IL17RE, BHLHE41, SDC4, RHOQ, SCD5, DEPP1, PNPO, FZR1, KCNMA1, NUPR1, SP140L, CFAP263, GSN, SORBS3, BMPR2, TYROBP, ARHGEF3, ADCY7, JAZF1, MYCT1, LGALS3, LDLRAD4,
SH3BP4, PTPN13, CTNNA1, GANC, FBH1, OAT, TNFRSF12A, ICA1, GPRC5A, GOLGA8M, CDO1, CTNND1, HS3ST3A1, CCN4, EVA1C, NTN4, CCKAR, APP, OSBPL1A, AHR, ETV6, CA2, ATP1B1, FAM3D, CCL2,
MOB3B, PRLR, MYRIP, TPPP3, TPBG, ZNF578, RGS2, CFC1, PCDHGB6, ZNF676, ANGPTL2, ARRDC4, LDB2, MICAL3, GPAT2, INSC, ANKRD33B, MMP14, CRYAB, DLC1, ADGRG6, PNPLA7, PCDHGA10, CD40, IMPA2,
FAM20C, KCNE4, LDLRAP1, MUC1, IFNGR1, PHF21B, SLFN5, PITRM1, CAMK1G, SUMF2, NOL3, PTGER4, NIBAN1, OAF, DSCAML1, TLR4, AKAP7, GOLGA8R, AMZ1, PLEKHB2, SLC6A17, ZNF91, PYROXD1, AHNAK, RIPOR2,
LPP, APOL6, CFAP44, DYNC1I1, G6PC2, STN1, PIEZO1, SLC38A4, IFT172, HPN, SAMD9L, PLEKHA2, ELMO1, ERICH5, NAP1L3, LRRTM3, ENPP5, BCHE, SATB1, FERMT1, CCPG1, CECR2, CYP4V2, P2RY1, PCDHGB3,
KDELR3, SLC44A5, CLEC14A, MLPH, ZBTB16, ZNF438, LAMA4, FILIP1L, ADPRH, NPHP3, BTN3A3, ZNF347, IMMP2L, ITM2B, NNMT, CXCL17, PDLIM2, ATXN1, UMAD1, PCDHGB7, SOD3, IL1R1, FAM149A, MAT1A, SSR3,
CCZ1B, VWA7, KPNA7, DECR1, SMIM32, GJA4, ARHGAP24, PLA2G4C, ARX, GFPT2, GLIPR1, MT1A, SERPINB6, PLAC8, RNASE1, IQCK, S100A9, RETREG1, CLVS2, YAP1, PPP3CA, TTC21A, ARHGEF37, CDK6, CSF2RB,
PDZD8, TAC4, EYA1, HIVEP2, GRK3, PRDM5, VCAM1, S100A14, GSDMD, B2M, VSNL1, NCMAP, PDXK, ST8SIA3, CLCF1, VEGFC, ANXA11, ZNF558, TMEM127, SOCS3, CCN2, COL13A1, TMT1A, WNT7A, GLP1R,
DDX24, GOLGA4, TRIM6-TRIM34, MYOF, EDA2R, ANXA1, DPP7, TBC1D22A, SEC14L2, ARHGAP12, KDELR2, TMCO4, PDE3A, NPC1L1, PDK4, COL11A1, IFI44

Down-regulated or lower (857):
AACS, ABCB4, ABCC6, ACLY, ACOT7, ACVR1B, ACVR1C, ADAMTSL1, ADCK2, ADCY8, ADH5, ADSL, AHCY, AKT1, ALDH7A1, AMIGO2, AMN, ANKRD13B, ANKS4B, ANXA10, APLP1, APOB, APOO, ARF5, ARHGEF39,
ARID3A, ARID3B, ARL6IP1, ASCL2, ASF1B, ASIC4, ATP5F1E, ATP8A1, AUNIP, AURKA, B3GALT2, BID, BIRC5, BMP8B, BRI3BP, BRINP1, BRSK2, BTBD3, BUB1, BUB1B, C12orf75, C14orf132, C2CD4C, C2orf68, C4orf46,
CACNA2D1, CACNG4, CACYBP, CADM1, CAMSAP3, CARHSP1, CASK, CASP2, CASP8AP2, CATSPERT, CBFA2T2, CBLN1, CBLN2, CBX1, CBX2, CBX5, CBX8, CCDC134, CCDC150, CCDC22, CCNA2, CCNB1, CCNB2, CCNE1, CCNF,
CCSER1, CCT5, CD276, CDAN1, CDC20, CDC25A, CDC25B, CDC25C, CDC6, CDC7, CDCA2, CDCA4, CDCA5, CDCA7, CDCA8, CDH12, CDH2, CDH4, CDHR2, CDHR5, CDK1, CDK14, CDK16, CDK2, CDK4,
CDKN2A, CDKN2C, CDKN3, CDT1, CEBPA, CELF3, CELF4, CENPA, CENPB, CENPE, CENPH, CENPI, CENPN, CENPO, CENPU, CENPV, CEP295, CEP44, CEP85, CGREF1, CHAF1A, CHAF1B, CHCHD3, CHD4, CHEK1,
CHGA, CHRNA5, CHTF18, CIB2, CIDEB, CIP2A, CKAP2, CKS2, CLCN5, CLDN18, CNIH2, CNOT9, CNTNAP2, COASY, COCH, COX5A, CPAP, CPNE1, CPSF3, CPSF4, CRMP1, CSAG1, CSAG3, CSE1L, CSNK2A2,
CTNNBIP1, CTPS1, CTPS2, CTXN1, CYB5B, CYP51A1, DBF4, DBN1, DCAF12, DCHS1, DCLRE1B, DCUN1D3, DCX, DDC, DDX11, DDX39A, DENND2A, DGCR6L, DHCR24, DHCR7, DHDDS, DLL3, DLX6, DMRT2, DNA2,
DNAJA1, DNMT1, DNMT3A, DOCK8, DOLPP1, DONSON, DPEP3, DPP10, DPYSL2, DPYSL5, DSCC1, DSN1, DTL, DTYMK, DUSP9, DYNC2I2, DYRK2, E2F1, E2F7, EBF3, ECT2, EDARADD, EHD1, ELAVL2, ELAVL3,
ELF4, ELOVL2, ELOVL4, ELOVL5, ELP6, EME1, EMILIN3, ENHO, EPHA10, EPOR, ERMN, ESPN, EXOSC10, EZH2, F7, FADS2, FAHD1, FAM171A2, FAM181B, FAM184A, FAM222A, FANCA, FANCB, FANCE, FANCG,
FANCI, FARP1, FARP2, FBXO17, FBXO5, FDFT1, FDPS, FEN1, FFAR1, FGFR4, FIGNL1, FIRRM, FLVCR1, FOXB1, FOXJ1, FOXM1, FRMD5, FSD1, GABRQ, GAREM2, GAS2L3, GATA4, GATC, GBP7, GCHFR,
GDF11, GGH, GID8, GINS1, GINS2, GINS4, GJC2, GLB1L2, GNAI2, GNGT1, GPAT4, GPBAR1, GPC2, GPR137C, GPR142, GPR153, GPR160, GPRIN1, GPSM2, GPT2, GPX7, GRIA4, GRID2, GRIK3, GRK6,
GRPR, GTF2I, GTF3C5, GUSB, GVQW3, H1-5, H2AC11, H2AC12, H2AC14, H2AC4, H2AC7, H2AX, H2AZ1, H2BC11, H2BC12, H2BC13, H2BC14, H2BC15, H2BC17, H2BC3, H2BC4, H3C7, H4C15, HAAO, HACD3,
HADH, HAND1, HASPIN, HDAC1, HDAC6, HELLS, HENMT1, HEPACAM2, HES6, HID1, HMGA1, HMGB2, HMGCR, HMGCS1, HMGN1, HMGN2, HMSD, HNF1A, HNRNPA0, HNRNPAB, HNRNPL, HNRNPUL1, HOXB13, HPCA, HPGD,
HS6ST3, HSBP1, HSD17B7, HSPA2, HSPA8, HSPD1, HTR1D, HYLS1, ICMT, IDH1, IFNLR1, IGDCC3, IGF2BP3, IGFBPL1, INPPL1, INSIG1, INSM1, IP6K2, IPO9, ISL1, ISX, ITPRIPL1, JADE3, JSRP1, KANSL1,
KBTBD8, KCND1, KCNG3, KCNH8, KCNJ3, KCNK17, KCNQ2, KCNT2, KCTD17, KCTD5, KHK, KIAA0408, KIAA1958, KIDINS220, KIF18A, KIF20A, KIF22, KIF2A, KIF2C, KIF3C, KIF4A, KIFC1, KIRREL2, KLHDC3, KLHDC8B,
KLHL15, KLHL23, KMT5C, KNSTRN, KNTC1, KPNA2, KPNB1, LARS2, LBR, LCORL, LDAH, LDHB, LHX2, LIN28B, LIN9, LINGO1, LLGL1, LMBR1, LMNB1, LMO4, LPIN1, LRIG1, LRR1, LRRC20, LRRC3,
LRRC45, LRRC63, LSM14B, LSM8, MACIR, MACROH2A1, MACROH2A2, MAD2L1, MAF, MAGEA12, MAGEA2, MAGEA2B, MAGEA3, MAGEA6, MAGEA9, MAGEA9B, MAN2B1, MANBA, MANEAL, MAP2K6, MAP4K2, MAP7D2, MARCKSL1, MAZ, MBOAT2,
MCM3, MCM4, MCM5, MCM6, MCM7, MCM8, MED12L, MED14, MED25, MELK, MEPCE, MEST, MEX3B, MGA, MGAM, MIS18A, MIXL1, MMP17, MNX1, MOGAT3, MOSPD2, MRGBP, MRPS26, MSANTD3-TMEFF1, MSH2,
MSH6, MSRB1, MTA2, MTARC1, MTF2, MTMR4, MUSK, MVK, MXD3, MYBL2, MYCN, MYO19, MYOM3, NAA40, NASP, NBPF3, NCAPD2, NCAPD3, NCAPG, NCAPG2, NCAPH, NDN, NDUFAB1, NDUFB11, NEIL3,
NEMP1, NETO1, NETO2, NFATC3, NINL, NIPSNAP1, NKAIN2, NKX2-4, NNAT, NOL4L, NONO, NOP56, NSD2, NT5DC2, NTM, NTN3, NUBP2, NUP155, NUP160, NUP205, NUP210, NUP43, NUP50, NUP62, NUSAP1,
OCA2, OSBP2, PACSIN3, PAFAH1B3, PAICS, PALB2, PALM, PANK1, PANK2, PAQR4, PARP1, PARPBP, PAX5, PAX6, PAXIP1, PAXX, PBX3, PCBD1, PCGF3, PCMTD2, PCNA, PCNT, PCSK9, PCYOX1L, PCYT1B,
PDE6D, PDHB, PDP2, PGAM5, PGAP6, PGM5, PGP, PHACTR1, PHF19, PHGDH, PIK3R3, PIM2, PIPOX, PITPNM1, PKMYT1, PLAGL1, PLCG1, PLCXD1, PLEKHB1, PLEKHG3, PLEKHG6, PLK4, PLXNA1, PLXNC1, PM20D1,
PNMA3, POC1A, POFUT1, POGK, POGLUT2, POLA1, POLA2, POLD1, POLE, POLE2, POLR2D, POMK, POU3F2, POU4F2, PPIA, PPM1G, PPP1R10, PQBP1, PRAME, PRC1, PRDM10, PRELID3B, PRIM1, PRIM2, PRLHR,
PRMT6, PRNP, PRODH, PRODH2, PRR18, PRXL2A, PSMF1, PSPH, PSRC1, PTBP1, PTBP2, PTGR3, PTGS2, PTH2R, PTPN20, PTPRT, PTPRU, PTTG1, PXMP2, PXMP4, PYCR1, PYDC1, PYGO2, QPRT, RAB11FIP4,
RAB33B, RAB39A, RAB3B, RAB3D, RACGAP1, RAD21, RAD51AP1, RAD54L, RAN, RANBP1, RASA4, RASA4B, RASSF10, RBBP4, RBBP7, RBL1, RCC2, RCOR2, RDH11, RECQL4, REEP1, RELT, REXO5, RFC2, RFC4,
RFC5, RIPPLY3, RMI2, RNASE7, RNASEH2A, RNF168, RNF182, RNF43, RNF8, RNFT2, RORA, RPRD1B, RPS6KA1, RPUSD1, RRM1, RTL10, RTL6, RTN2, RXFP3, SAC3D1, SACK1E, SAE1, SAMD5, SAPCD2, SBK1,
SCLT1, SCML1, SCML2, SCT, SELENOI, SEMA3A, SEMA4F, SERPINI1, SET, SETDB1, SF3B3, SF3B5, SFMBT2, SFRP1, SFXN1, SGCD, SH3D19, SHC3, SHOX2, SHPK, SIGMAR1, SIM1, SKA3, SLBP, SLC16A10,
SLC18A3, SLC25A1, SLC25A13, SLC25A15, SLC25A29, SLC25A5, SLC27A2, SLC27A4, SLC29A1, SLC2A4RG, SLC2A6, SLC35H1, SLC36A1, SLC38A3, SLC39A10, SLC5A3, SLC68A1, SLC6A2, SLC7A9, SLC9A2, SLCO4C1, SLFN11, SLFN13, SMARCD1, SMC1A,
SMIM13, SMIM44, SMPD4, SMUG1, SNRPB, SOAT2, SOWAHA, SOX11, SOX12, SPAG5, SPC24, SPDL1, SPEG, SPINDOC, SPSB4, SQLE, SREBF2, SRPK1, SRRT, SS18L1, SSTR2, SSTR3, ST6GALNAC5, STIL, STK39,
STMN1, STMN2, STMN3, STRA6, STRN4, STXBP4, SUGP2, SURF6, SUV39H1, SVOP, SYNJ2, SYP, TACC3, TAFA5, TANK, TAS1R3, TBC1D24, TBC1D4, TBCB, TCEAL7, TCF19, TCOF1, TDG, TEDC2, TENM3,
TERT, TET1, TEX55, TFAP2B, TFDP1, THOP1, TICRR, TIMELESS, TIMM17B, TLDC2, TLE4, TMEFF2, TMEM106C, TMEM121B, TMEM132B, TMEM151B, TMEM169, TMEM179, TMEM200A, TMEM97, TMPO, TMPRSS6, TMSB15B, TMSB15C, TMTC1,
TOM1L1, TONSL, TOP3A, TOP6BL, TOPBP1, TP53RK, TPGS2, TPX2, TRIM24, TRIM28, TRIM29, TRIM36, TRIP13, TRPM2, TSHZ1, TSPAN5, TTC38, TTI1, TUBA1A, TUBA1B, TUBB, TUBB2B, TUBG1, TUG1, TXNDC16,
TYMS, UBA1, UBE2C, UBE2E3, UBE2S, UBE2T, UBE3C, UBR7, UCK1, UGT8, ULBP2, USH1C, USP22, USP24, UXT, VAX2, VIL1, VRK1, WASF1, WASF3, WDHD1, WDR62, WDR76, WEE1, WFDC10A,
WRAP53, WSCD1, XK, XKR7, XRCC5, XRN2, XXYLT1, YBX1, ZACN, ZBTB34, ZBTB46, ZBTB8B, ZCCHC3, ZFTA, ZG16B, ZNF133, ZNF200, ZNF232, ZNF282, ZNF3, ZNF322, ZNF367, ZNF473, ZNF488, ZNF512B,
ZNF703, ZNF74, ZPLD1, ZSCAN2, ZWILCH, ZWINT, ZYG11A

Study: GSE225901
